Pemigatinib_COLO 205
Homo sapiens, Harmonizome dataset Tahoe Therapeutics Tahoe 100M Perturbation Atlas

Pemigatinib perturbation in COLO 205 cell line (Tahoe Therapeutics)

Set type: drug perturbation
Association: gene-drug perturbation associations by differential expression of gene following drug perturbation
Measurement: gene expression by RNA-seq

Increased expression (100):
- LMO7 (LIM domain 7)
- EXT1 (exostosin glycosyltransferase 1)
- INTS6 (integrator complex subunit 6)
- SPTBN1 (spectrin beta, non-erythrocytic 1)
- GMDS (GDP-mannose 4,6-dehydratase)
- AKAP13 (A-kinase anchoring protein 13)
- GCLC (glutamate-cysteine ligase catalytic subunit)
- ARHGAP26 (Rho GTPase activating protein 26)
- SLC12A2 (solute carrier family 12 member 2)
- SMAD3 (SMAD family member 3)
- CTNNA1 (catenin alpha 1)
- MX1 (MX dynamin like GTPase 1)
- DNAJC15 (DnaJ heat shock protein family (Hsp40) member C15)
- MYO1E (myosin IE)
- ANXA2 (annexin A2)
- RAB7A (RAB7A, member RAS oncogene family)
- TMC5 (transmembrane channel like 5)
- MCU (mitochondrial calcium uniporter)
- ZSWIM6 (zinc finger SWIM-type containing 6)
- LRCH1 (leucine rich repeats and calponin homology domain containing 1)
- VCL (vinculin)
- RNF213 (ring finger protein 213)
- EPSTI1 (epithelial stromal interaction 1)
- TJP1 (tight junction protein 1)
- FNIP2 (folliculin interacting protein 2)
- SIPA1L2 (signal induced proliferation associated 1 like 2)
- HKDC1 (hexokinase domain containing 1)
- ARIH1 (ariadne RBR E3 ubiquitin protein ligase 1)
- MACC1 (MET transcriptional regulator MACC1)
- ANKRD10 (ankyrin repeat domain 10)
- SHB (SH2 domain containing adaptor protein B)
- PARP14 (poly(ADP-ribose) polymerase family member 14)
- TNFRSF21 (TNF receptor superfamily member 21)
- SIK3 (SIK family kinase 3)
- ELOF1 (elongation factor 1)
- CATSPERB (catsper channel auxiliary subunit beta)
- MX2 (MX dynamin like GTPase 2)
- CYP3A5 (cytochrome P450 family 3 subfamily A member 5)
- C6orf132 (chromosome 6 open reading frame 132)
- DSCAM (DS cell adhesion molecule)
- LAMA4 (laminin subunit alpha 4)
- ERBIN (erbb2 interacting protein)
- PHF3 (PHD finger protein 3)
- RIGI (RNA sensor RIG-I)
- PLSCR1 (phospholipid scramblase 1)
- KYNU (kynureninase)
- LCN2 (lipocalin 2)
- SERINC5 (serine incorporator 5)
- ZNF292 (zinc finger protein 292)
- DIAPH1 (diaphanous related formin 1)
- ATP11A (ATPase phospholipid transporting 11A)
- SPATA13 (spermatogenesis associated 13)
- IFNGR1 (interferon gamma receptor 1)
- TRIM2 (tripartite motif containing 2)
- LPP (LIM domain containing preferred translocation partner in lipoma)
- BTBD9 (BTB domain containing 9)
- ABTB2 (ankyrin repeat and BTB domain containing 2)
- STK24 (serine/threonine kinase 24)
- HNRNPU (heterogeneous nuclear ribonucleoprotein U)
- SPAG9 (sperm associated antigen 9)
- GOLGB1 (golgin B1)
- MAN1A1 (mannosidase alpha class 1A member 1)
- IFIT3 (interferon induced protein with tetratricopeptide repeats 3)
- DDX5 (DEAD-box helicase 5)
- RSAD2 (radical S-adenosyl methionine domain containing 2)
- ERN1 (endoplasmic reticulum to nucleus signaling 1)
- BAIAP2L1 (BAR/IMD domain containing adaptor protein 2 like 1)
- RALGAPA2 (Ral GTPase activating protein catalytic subunit alpha 2)
- NSMCE2 (NSE2 SUMO ligase component of SMC5/6 complex)
- VMP1 (vacuole membrane protein 1)
- JAK1 (Janus kinase 1)
- RASAL2 (RAS protein activator like 2)
- ALCAM (activated leukocyte cell adhesion molecule)
- RBM47 (RNA binding motif protein 47)
- ENOX1 (ecto-NOX disulfide-thiol exchanger 1)
- PRKCA (protein kinase C alpha)
- STS (steroid sulfatase)
- TSHZ2 (teashirt zinc finger homeobox 2)
- TOP1 (DNA topoisomerase I)
- MAP7 (microtubule associated protein 7)
- NFAT5 (nuclear factor of activated T cells 5)
- ADAR (adenosine deaminase RNA specific)
- EPHB2 (EPH receptor B2)
- SNTB1 (syntrophin beta 1)
- MGAT5 (alpha-1,6-mannosylglycoprotein 6-beta-N-acetylglucosaminyltransferase)
- EFNB2 (ephrin B2)
- HSP90AA1 (heat shock protein 90 alpha family class A member 1)
- ZC3H13 (zinc finger CCCH-type containing 13)
- VPS37B (VPS37B subunit of ESCRT-I)
- MCL1 (MCL1 apoptosis regulator, BCL2 family member)
- IFIT2 (interferon induced protein with tetratricopeptide repeats 2)
- FZR1 (fizzy and cell division cycle 20 related 1)
- CXCL8 (C-X-C motif chemokine ligand 8)
- SLC2A1 (solute carrier family 2 member 1)
- PLEKHA5 (pleckstrin homology domain containing A5)
- ACAP2 (ArfGAP with coiled-coil, ankyrin repeat and PH domains 2)
- TRIO (trio Rho guanine nucleotide exchange factor)
- HUWE1 (HECT, UBA and WWE domain containing E3 ubiquitin protein ligase 1)
- DNAJC3 (DnaJ heat shock protein family (Hsp40) member C3)
- STAT1 (signal transducer and activator of transcription 1)

Decreased expression (100):
HSP90B1, TPT1, PTMA, P4HA1, P4HB, HSPA5, ATP2C2, TMPRSS4, RNF149, ERRFI1, NDRG1, ZMYND8, WDR45B, ESYT2, SREBF2, ZKSCAN1, ZFP36L1, H1-0, NEDD9, GNAS, ABHD2, DNM2, PTEN, GBE1, HLA-A,
FTH1, GOLPH3L, GRK3, MBOAT2, SCD, MT2A, GAPDH, DYNC2I1, BNIP3L, RBCK1, CALR, GFPT1, ZNF395, IGFBP3, PERP, ESRP1, KLHL24, NT5C3A, BACE2, CANX, OGA, PDK3, TOP2A, STARD4, AGR2,
YEATS2, HM13, XPO1, KMT2C, PDIA3, RPL35A, ZBTB20, MBNL2, NUCB2, EXOC1, AHNAK, RAB6A, UBA6, WSB1, RREB1, MXI1, SMC4, CCNI, ACBD3, ZNF652, HLA-E, CENPF, PDIA6, HMGCS1, PDE8A,
CTSD, MEF2A, POLR2A, TPM4, IRS2, H3-3B, UBR2, AP1G1, PIAS1, PARP4, HERPUD1, RB1, NAP1L1, VOPP1, DIAPH3, NIPSNAP2, YTHDC1, KDM3A, HLA-B, CHST11, NPEPPS, EPB41L4B, LASP1, ZBTB7A, FKBP9
